BTN3A3
Homo sapiens, Harmonizome dataset LINCS L1000 CMAP CRISPR Knockout Consensus Signatures

butyrophilin, subfamily 3, member A3. The butyrophilin (BTN) genes are a group of major histocompatibility complex (MHC)-associated genes that encode type I membrane proteins with 2 extracellular immunoglobulin (Ig) domains and an intracellular B30.2 (PRYSPRY) domain. Three subfamilies of human BTN genes are located in the MHC class I region: the single-copy BTN1A1 gene (MIM 601610) and the BTN2 (e.g., BTN2A1; MIM 613590) and BTN3 (e.g., BNT3A3) genes, which have undergone tandem duplication, resulting in 3 copies of each (summary by Smith et al., 2010 [PubMed 20208008]).[supplied by OMIM, Nov 2010] (NCBI Entrez Gene Database, 10384)

Link: https://ncbi.nlm.nih.gov/gene/10384
Set type: gene perturbation
Association: gene-gene associations by differential expression of gene A following perturbation of gene B
Measurement: gene expression by L1000 assay

Increased expression (250):
SPRED2, ENPP2, CCL19, XPO7, CDC20, ADH1B, FABP4, FIS1, SFRP1, CEBPA, NFATC3, SELENOP, COL15A1, TGM2, SRC, KANK2, GET1, SEPTIN10, PRC1, TOX3, ALDH1A1, CLIC2, TSPAN13, ASPH, SETBP1,
ASPN, BCHE, CD99, APLP2, FAM3C, TGFBI, SERPINF1, PRDX2, CCND1, GNA11, TIMP3, DPT, ANKRD10, COL3A1, LAMA4, ALDH3A1, PBK, AKR1C2, ACTB, DUSP5, AKR1C1, UAP1, IRF8, SPARCL1, SRSF1,
P2RY14, KIF14, PMP22, AKT1, PNN, HBB, ITGA6, EPS8, PROM1, FCER2, SKP2, FGF13, CYTH1, TCF12, HSD17B4, NELL1, CD164, COL6A2, SLIT2, MAOA, PTGER3, AOC3, DYNLL1, NNT, COL4A2,
CEACAM6, RHOA, BMI1, TCF4, ISL1, SDC2, CXCL9, ALDH1A2, ANPEP, COLEC12, TFF3, UBL3, BAG2, TNS1, FGB, SLC39A6, TNC, CA2, HMGB1, GSTA1, MXRA5, CLIP1, LIMA1, ADAMTSL3, FSTL1,
ACKR1, ADH1C, CCL13, CAV2, HOXC6, LY6E, PPARG, GYG2, CD209, DLG1, FASN, CASP2, PCLAF, PPP4R3A, LUM, GNAS, FBLN1, TNKS, CYB5A, CHN1, SEMA3C, AKR1B10, AQP1, SUCLG2, CKS1B,
ERBB3, FHL1, AKR1C3, P4HB, CILP, LSM5, KMO, CFH, SLC39A14, HOXB2, ASAP1, OLFM1, PPA2, CASP7, MECOM, ADGRF5, HOPX, COL14A1, SIAH2, NPM3, MTUS1, PSMA3, ACSL1, UTRN, SERPING1,
IGF1, COQ8A, BTBD3, AUH, TGFBR2, AADAC, CBX1, ABCC3, TRMT11, CTSK, STK39, RGS5, RPS4Y1, CYP26B1, CDK2AP1, HPGD, ST6GAL1, PALLD, CD302, SLBP, BCLAF1, FGFR1, ITIH5, UBE2S, EXPH5,
PSCA, NEMP1, TFPI, PLPP1, REV3L, CAV1, FGL2, MRPL12, RARRES2, CCL21, CENPX, PON3, GZMA, TTK, PTER, ELP1, ADIPOQ, RPS6KA5, RAMP1, TMEM255A, JCHAIN, PRRX1, ATF1, TBL1XR1, MPC1,
ECT2, S100A2, GSE1, ARNT2, HS3ST1, CYP3A4, TIMM17B, TOM1L1, SETD5, MARCHF7, GSTA4, PCF11, SLC19A1, CAPN7, SNX13, SOX11, CLCA4, LAMA2, MFHAS1, STC1, FMOD, PNISR, EZH2, CTSH, ARHGEF12,
PDGFRL, SLCO2B1, PHACTR2, GCH1, NCK1, PMF1, NSMCE4A, GSN, ANXA10, MTERF3, CYP2B6, CP, SLC29A1, PLAGL1, SERINC1, SLC9D1, KIF5B, FOXA1, IDE, GCLC, SRP9, GLUL, PCOLCE, MS4A6A, GTF2A2

Decreased expression (250):
LCN2, PITX3, TIMM22, SLPI, HTRA1, FST, VNN1, DLK1, BAMBI, MT1X, PDZK1IP1, CXCL8, MSLN, S100A8, KLK10, GSTM3, SERPINB2, STXBP2, TSPO, BASP1, HS2ST1, PLIN2, TACSTD2, SCGB2A1, GALNT6,
WT1, CHST15, PEG3, RCAN1, WWC1, S100A9, MT1HL1, NSG1, THBS1, ATF3, FCN1, S100A12, NRCAM, ASS1, RGS4, CTSD, DHRS2, SCG5, TNNT1, MRPS16, CHAC1, CRABP1, MT1H, DOK5, PRPF4,
SOX9, IFITM1, CLDN10, NUDT4, GJA1, JUNB, TUFT1, AK4, KRT23, CALB1, CD9, ROBO1, ALDH3B2, BAX, HSPA1A, PI3, INHBA, PRG2, SGK1, SLC2A3, PPBP, KRT14, PF4, HAL, EDN1,
EVI2A, MT1F, CORO1A, IL33R, ICAM2, PKP2, MFAP3L, RNASET2, CAMP, IKBKE, TOX, CCL20, HDAC9, SIRT3, IFITM2, KLK5, MCTP1, ZNF91, KLK11, PRKACB, VAMP8, KLK7, CD52, PTHLH, ABLIM1,
AFP, GCA, ENC1, ELF3, MT2A, PRKCQ, TUBA4A, CEMIP, LYPD1, PADI2, CAMK2N1, ANXA1, TNFAIP3, ADD3, SAT1, KCNJ16, PIK3IP1, CLTB, TM4SF1, NDP, GRN, CD37, PXDN, MYH10, NEBL,
GALNT1, FAM107A, BCL2A1, OPTN, CRYAB, DACH1, ACAT2, GLIPR1, HK3, PHACTR1, ECM1, SARS1, CA12, BBX, BBOX1, ANXA3, SIK1, CDKN1A, DNAJB1, MAMLD1, SHB, NIBAN1, ATP9A, ABCC1, RGS20,
MDK, RRAGD, NRIP3, TOB1, CXCL3, MUC16, ADM, WDR7, GPER1, RAB29, MAFF, BMP2, CXCL2, IL1B, ID3, BHLHE41, PPIF, NPTX2, FEZ1, SERPINA1, NREP, PIK3CD, PLBD1, AMIGO2, NCF4,
ERP44, GUCY2C, RALA, TCEAL2, CRELD2, HK2, ETNPPL, SLC11A1, PELI1, MINK1, KCNK12, NPAS2, CEBPD, PMP2, YTHDF1, RAB11FIP1, HOMER1, TIMP2, TNFSF4, TNIP1, QPRT, CYP17A1, MAP1LC3B, CXADR, F2RL1,
F3, ALOX5, PNMA2, SMAD3, RFTN1, TARP, MAOB, ATP6V1H, PTK2B, DEFA4, PLAUR, KLK8, SCO2, AK5, IL1RN, GPSM3, CNTN1, MLLT3, FPR1, AOC1, GPM6B, CYBB, IFITM3, CX3CR1, PADI4,
PALM, SCGB2A2, EHD1, CA6, ZC3H12A, PPP1R15A, BTG2, DKK3, SERPINB8, CHIC2, SLC28A3, CDKN1B, HEXB, PCSK1N, NOD2, FOS, PRSS21, MICAL2, ARHGDIB, ARHGEF3, P3H2, FAM171A1, GPC5, CKAP4, GATAD2A
